Organism: Homo sapiens
Source: Enrichr library LINCS L1000 Chem Pert Consensus Sigs
Set type: genes differentially expressed after treatment with a drug or compound
Resource: https://maayanlab.cloud/sigcom-lincs/#/Download

Up-regulated or higher (248):
CDKN1B, NCALD, ITFG1, FGFR3, TSEN2, HELLS, PRR7, MXD4, ACADM, MAF, COCH, HPGD, HOXA10, MAZ, UAP1, CA10, LTBP3, PGAM1, MAGEA3, PLK1, RPS4Y1, ZFC3H1, SMARCA1, COLEC11, PEG3,
MYBL1, LYN, KDM5D, ENY2, CLINT1, ADD3, ADGRG2, PNISR, DIRAS3, NKX2-2, SRSF6, KRT13, NARF, MAGEA11, IRF7, HOXC6, IFI6, KRT19, FERMT1, DHRS2, PTP4A3, MRPL15, TNS3, JUNB, DLD,
TARDBP, CHEK2, OAS1, RAP2A, RBM12B, COL1A2, PFKL, EIF1AY, RELB, UBE3C, GLTP, CYP26B1, CACNA1A, LUM, OXR1, TUBB6, CCNB2, TIMM9, ZNF721, HAUS2, TAOK1, DPYSL3, SYNE2, ZIC1, VAMP1,
RELN, CA8, TERF1, SH3GL2, MATN2, ARFGEF1, PTCH1, DAB2, TMSB15A, CLTB, PRR11, PDE9A, PRDX2, SAMD4A, S1PR4, CRIP1, NPEPL1, CDIPT, TMEM45A, NID2, CACNA1D, CCN3, FZD6, CX3CR1, SLC39A4,
IFI27, TNFAIP2, CPNE3, DDX3Y, ATP2B4, TAGLN2, LUC7L3, BPHL, NRN1, TNFRSF11B, S100A7, RRS1, TFRC, DECR1, ATP8B1, MAT2B, TCEAL9, GRAMD1B, ABCC5, GTF2H3, ESRP1, PAM, ESRP2, RBM34, TPBG,
GRK5, CYP17A1, MAGEA6, DNAJA3, TOP2A, EIF3E, NELL2, ZBTB20, CALB1, XPO7, LYPD3, SELENOW, IL27RA, CYBA, SIM2, FOXC1, FBXW12, DLK1, CHCHD7, SYBU, NPTXR, ANXA6, RFX5, OBSL1, PPM1A,
BMP7, DAPK1, PBK, TM9SF3, PSD3, KLHDC8A, PPBP, ZNF224, BTN3A2, PNN, ANKRD6, CARHSP1, STAR, ELP1, SPARC, LY6E, HSPA8, ALDH5A1, TSPAN13, DENND2D, KIF23, PLEKHA5, CTAG2, GPSM2, POLR3E,
TMEM260, YTHDF1, TMEM100, EMP2, EIF5A, NDE1, PPP1R13B, OSTF1, PDE10A, KLHDC2, ZNF160, ABCC4, EEF1A2, KIF5C, APOL1, WFDC1, PTTG1, MCCC2, BCL11B, CADM1, MAMLD1, PRAME, RAP1B, GOLGA8A, GAD1,
ALOX5, STK10, PDZRN4, OLFM1, ELAVL3, THAP11, C7, MXRA5, ASCL1, NPY1R, NPIPB3, ITM2C, KRT10, HMGN4, G3BP1, BTN3A1, PCSK1, INTS8, KRAS, PTPRD, PPP4C, ADI1, CORO2A, GINS1, USP9Y,
DNASE1L2, SERPINB4, ZNF512B, RAB40B, JUP, HMGCS1, UQCRC2, UPK1B, NUSAP1, DYNC1I1, JADE2, TGFBR3, DNAJC12, ANXA10, CDKN3, PTPRN2, C2CD2, PTMS, DLGAP5, CALCA, SCN3A, BUB3, FGF13

Down-regulated or lower (246):
ABHD4, ABL1, ACP5, ACSL1, ACTC1, ADA, ADAM9, ADGRL4, ADH1B, AGR2, AGT, AHNAK2, AKR1B1, AKR1C2, AKR1C3, ALDH1A1, ANO1, ANPEP, AP2B1, APBB2, APOD, AREG, ARHGAP32, ATF3, ATP1B1,
ATP6V0E2, AZU1, BBOX1, C4BPA, CA12, CAMP, CAPG, CCL13, CCL18, CCL2, CCL8, CD180, CD36, CD93, CDC25B, CDC42EP3, CDH5, CDKN1A, CEACAM6, CEP170, CES1, CFD, CH25H, CHI3L1, CHRNA1,
CHRNA3, CKM, CLC, CLDN3, CLIP2, COL5A2, CPA3, CPD, CRABP2, CRY2, CSRP1, CST6, CTSG, CTSL, CX3CL1, CXCL11, CXCL14, CXCL5, CYB5R1, CYP1B1, DEFA4, DEPP1, DHRS9, DIPK1A, DNAJB1,
DNAJB4, DRAM1, DUSP10, DYSF, EFNA1, EGR2, ELANE, ELK3, EMCN, EMX2, ENPP2, EPHX1, EVA1B, FABP4, FCGR2C, FGG, FIBP, FOSL1, FPR3, FSD1, FTH1, G6PD, GABRP, GAMT, GCLM,
GCNT3, GDF15, GEM, GLA, GLUL, GM2A, GPR183, GPR37, GRB10, GSTP1, HBB, HBD, HBEGF, HDDC2, HLX, HMOX1, HOXA5, HOXB2, HSD17B6, HSPA6, IDO1, IER5, INHBA, IPO13, IRF6,
ITGB2, KCNJ2, KCNN4, KDM6A, KDR, KLF6, KRT15, LAMP2, LAP3, LCP1, LGALS4, LRRC32, LSM5, MAOA, MB, MCOLN1, MDFIC, MLPH, MMP19, MMP3, MMP7, MPO, MS4A3, MT1G, MT2A,
MTA1, MYO1B, NCF2, NES, NNMT, NUPR1, OGFOD3, OGFRL1, OLFM4, OLFML2A, PDLIM4, PHGDH, PHLDA1, PLAAT3, PLAAT4, PLAC8, PLAU, PLIN3, PLK2, PLPP3, PLS1, PLVAP, PMP22, POSTN, PPP1R15A,
PRDX6, PROM1, PRTN3, PSTPIP2, PTP4A1, PTX3, RAD23B, RAMP1, RASGRP3, RCAN1, REG1A, REG1B, REG3A, RGCC, RGS4, RNASE1, RNASE3, RPS6KA2, RRBP1, S100A8, S100A9, SALL1, SCGB1D2, SCGB2A1, SCGB2A2,
SCLY, SERPINA1, SERTAD2, SFRP1, SFRP4, SFTPC, SFTPD, SIRPA, SLC1A3, SLC39A8, SLC43A3, SLC47A1, SLC7A1, SLC7A11, SLPI, SMC1A, SOX9, SPON1, SPRY1, SPRY2, SQSTM1, SRGN, SRPX, ST6GALNAC2, STC1,
TACC1, TFEC, TGIF1, TGM2, TIE1, TIPARP, TLR4, TMEM123, TMEM158, TNNC2, TPP1, TSC22D1, TSC22D3, TTC39A, TTN, UBE3B, UGT2B17, VCAN, VWF, ZNF552, ZNF586

Gene set: Farnesol
